Set: CRCGN017_MCF10A.TP53.M_24H:P14
Species: Homo sapiens
Database: Harmonizome dataset Carcinogenome Chemical Perturbation Carcinogenicity Signatures
Description: cyclophosphamide 33.78 um perturbation at 24 h in MCF10A.TP53.M (Carcinogenome)
Set type: small molecule perturbation
Association: gene-small molecule perturbation associations by differential expression of gene following small molecule perturbation
Measurement: gene expression by L1000 assay

Increased expression (12):
ABCC5 WFS1 EVL ACAA1 RBP4 CPSF4 MAPKAPK5 ABCB6 MMP2 PIEZO1 ZBTB35 CHAC1

Decreased expression (18):
- MAPK13 (mitogen-activated protein kinase 13)
- DHRS7 (dehydrogenase/reductase 7)
- KRT14 (keratin 14)
- SMC1A (structural maintenance of chromosomes 1A)
- ENOPH1 (enolase-phosphatase 1)
- COTL1 (coactosin like F-actin binding protein 1)
- PCCB (propionyl-CoA carboxylase subunit beta)
- LPO (lactoperoxidase)
- THAP11 (THAP domain containing 11)
- UFM1 (ubiquitin fold modifier 1)
- SCYL3 (SCY1 like pseudokinase 3)
- PUDP (pseudouridine 5'-phosphatase)
- GTF2E2 (general transcription factor IIE subunit 2)
- IGFBP7 (insulin like growth factor binding protein 7)
- PNPLA4 (patatin like domain 4, phospholipase and triacylglycerol lipase)
- HSPA1A (heat shock protein family A (Hsp70) member 1A)
- SLIT2 (slit guidance ligand 2)
- IBTK (inhibitor of Bruton tyrosine kinase)
